# LJP006 MCF7 24H-GSK-1059615-10

Organism: Homo sapiens
Source: Enrichr library LINCS L1000 Chem Pert
Set type: genes differentially expressed after treatment with a drug or compound
Resource: https://clue.io/

Up-regulated or higher (97):
ABCC3 ADD3 AKR1C3 AMIGO2 APOD BAZ2B BEX1 BNIP3L CAMLG CCNB1IP1 CCNG2 CD163 CD44 CDK19 CDK5RAP3 CRISP3 CTDSP2 CX3CL1 DDIT3 DEPP1 DEPTOR DKK3 DUSP1 EGR1 EIF3F
EIF4B ERBB2 ERBB3 FBN2 FOXO4 GABRP GADD45A GPRC5B GRN H2AC6 HBP1 HDAC6 HLA-E HMOX1 HSD17B11 HSPA6 IER5 IGBP1 IGF1R IGFBP7 IRS2 KCNMA1 KDM3A KLHL24 LETMD1
LXN MAFB MMP7 MT1E MT1F MT1X MTMR11 MTUS1 MXI1 MYC N4BP2L1 NBPF10 NDRG1 NEAT1 NOP53 NPC1 NUPR1 PAN2 PARP6 PDK4 PFDN5 PNRC1 POLR1D PRUNE2 RALGDS
RARRES1 RNASE4 RPL15 RPL28 RPL31 SAT1 SELENOP SNHG32 SPATA20 SPSB3 STC2 SULF1 TBX3 TGIF1 TNFAIP2 TNFSF10 TOMM20 TSC22D3 VCAM1 WDR45 ZFP36L1 ZNF277

Down-regulated or lower (59):
STAT3, LAGE3, NAT1, TUBB6, LOXL1, RANBP1, MCM6, TUBB2A, FAH, ENO1, CA2, STRA13, IDH3A, CDC6, GINS2, MICALL1, GINS1, MCM10, TFRC, FAM30A, CDC25A, ISOC1, PGK1, ACOT7, MAGEA3,
GRWD1, TSPAN8, MAGEA12, RUVBL1, ATAD2, TSPYL5, HOXA10, MAGEA6, DTL, DSCC1, MRPL12, FEN1, CCND1, PPIF, SCML1, DYNLT3, SMCO4, PKIA, MYBL2, DYNLT1, POLE2, SRM, MCM4, ATP1B1, FABP7,
PSMC3, PPARG, CCNE2, ODC1, CENPN, SDC2, TYRP1, HOPX, GALE
